GSPT2
Homo sapiens, Harmonizome dataset CM4AI KOLF21J CRISPRi Gene Perturbation Atlas

G1 to S phase transition 2. This gene encodes a GTPase that belongs to the GTP-binding elongation factor family. The encoded protein is a polypeptide release factor that complexes with eukaryotic peptide chain release factor 1 to mediate translation termination. This protein may also be involved in mRNA stability.[provided by RefSeq, Mar 2010] (NCBI Entrez Gene Database, 23708)

Set type: gene perturbation
Association: gene-gene perturbation associations by differential expression of gene A following perturbation of gene B
Measurement: gene expression by RNA-seq

Increased expression (250):
CLDN22, GFM2, GOLGA6L7, LOC105378220, ST6GALNAC1, SCEL, MYL4, MAS1, PRRT4, CD19, ZNF205, KCND3, SLC6A12, HCRT, GPRC5A, SYCP2, TMEM132D, SLC37A2, GPR62, ADAMTSL4-AS2, SLC25A34, OR52N2, LMX1A, OR2AG2, DUSP10,
EBF2, FOXL1, FMN1, NAPSA, ABCC9, ACTBL2, PIGO, HLF, TMPRSS11F, MAL, PPP1R15B, ACTL10, BHLHA9, ICE1, NPIPB9, SLC22A25, MEOX1, IL31RA, DNASE1L2, TEX101, DEFB1, CA6, SPINT3, CSTL1, SPINK4,
NANOS3, PRMT5, ZFP57, G3BP2, CSH2, SH2D6, CASP5, RRAD, PAX2, MT1HL1, CLEC12A, PARP3, SCG2, GIMAP4, TRH, LRRTM2, GNLY, HEATR9, BSND, MAN1B1, IL5RA, ZNF777, ZNF660-ZNF197, SPATA46, CABCOCO1,
CFAP65, CENATAC, SLC7A11, OR10H1, ZAR1, MCHR1, MYH4, HTRA3, FFAR1, DEFB131B, CHCT1, CFAP206, DRC5, LOC114841035, SPATA31H1, LINC02268, TMDD1, CIMAP1D, CFAP97D2, H3C14, ACP4, ARMH2, ODAPH, OR2T8, MALRD1,
PROC, LTA, SMCP, IL16, GDF6, FAM131C, OOSP1, BLNK, C7, PCK2, CNTFR, CDK5R2, LTF, DYNAP, CNTN6, PROZ, NHLH1, TTR, GC, DOK7, RASD1, UGT2B4, OR2F2, ABCA8, GATA3,
GATA4, RFWD3, SLITRK3, EDN1, CEBPE, THTPA, AQP7, CXCR2, MRPS18C, PRM1, CALHM2, HNRNPK, C16orf78, EDN3, NUP93, FNDC8, ADGRF5, NIFK, SLC7A4, EPO, KMO, DNAJC22, CYBB, KRT17, CPO,
SLC40A1, MEFV, FAM209A, PMAIP1, ARL13A, RRM2, CISH, RGS4, OR13G1, TRMT112, ERVV-1, ZNF410, TGS1, KCNV1, CTXN2, PTPN20, ODF4, C2CD4A, LMOD2, EFHD2, TEKT2, C8orf89, GOLGA8M, CHRNA6, BCL2A1,
HLA-DQA1, C1orf185, PATE2, NT5E, OR6B3, RPL3L, PITX3, DSPP, WNT8B, GRIFIN, NLRP10, TJP2, ITIH2, GYS2, KHDC3L, OC90, LONRF3, HLA-DPA1, BMP3, RFX6, VSX1, GNAT3, SFTPB, MICU2, ATP6V0D2,
NDUFA6, DGAT2, PIK3R6, ASAH2, CYP2C19, BIRC3, TMEM213, UBE2U, KIF19, LEP, RP1, ADAMTSL2, IL32, BTBD10, C2orf81, ASAP3, TMEM178B, GPR34, C1orf122, ASIP, C6orf132, MBP, RAB5B, LRRC14, SMIM18,
XRRA1, UTP23, PAFAH1B3, NFKBID, COA7, H2AC14, EXD3, HPS4, PCDHGA1, WAS, EGFLAM, CYB561D1, ELAVL1, ERF, ATG4C, LDAF1, PRDX5, STOM, PMVK, MX2, ZMAT2, ANKRD49, DERL2, SNRPD1, TMSB15A

Decreased expression (100):
GSPT2, C22orf23, BAZ1B, PLIN4, ZDHHC7, CNTNAP4, PKD1L3, BMP8B, SP7, SLC9C1, C19orf85, KIAA2012, HACD2, PGGT1B, TIE1, DCHS2, EVPL, STK31, GMNC, ATP8B1, EGFL6, ZNF10, CPLANE2, FHIP1B, FKBP9,
DUSP9, ACSL3, CSAG3, GCFC2, GLI1, C1orf162, STXBP1, RBBP5, ZNF92, KLHL35, NKRF, EIF2B5, TMPRSS11D, RCOR3, MSL1, ADGRA2, FGF16, CD59, SLC22A24, GGPS1, C11orf68, CDYL, HS3ST3A1, ACBD4, PCDHGA7,
CCDC27, BBOX1, OXNAD1, BRDT, BTG2, PCDH20, PPP6R2, DTNBP1, NKX6-2, PPP1R3C, ZNF732, ODF2, SPACA6, ATF6B, ADARB1, IL1RAPL2, BRD2, GALK2, HEXIM1, ZFP30, ATAD1, WDR88, HUNK, NME8, TTC21A,
TINCR, ARL6IP4, BEST1, COL2A1, SPMIP8, GSG1, TMEM191C, ALMS1, OLFM2, RGS2, LPAR6, HERPUD1, FANK1, NCAN, RNF207, ZBTB10, FASTK, ZNF841, ZNF497, EXOC3, BTN2A2, POLA1, TMEM140, CENPN, CDH2
